Organism: Homo sapiens
Source: Harmonizome dataset LINCS L1000 CMAP Signatures of Differentially Expressed Genes for Small Molecules
Set type: small molecule perturbation
Association: gene-small molecule associations by differential expression of gene following small molecule perturbation
Measurement: gene expression by L1000 assay

Increased expression (44):
1060P11.3 ACTC1 ALDH2 ASNS AZGP1 BNIP3 CAP2 CAPG CAV1 CCND1 CHAC1 CHI3L1 CKM COL8A2 COL9A2 DDIT4 DENND1B EPN2 FABP4 FEZ1 FHL1 FST GSDMB HLA-DQA1 JAG1
JCHAIN MAN1A1 MMP12 NEB PDLIM3 PERP PYCARD RARRES2 RGS1 SEL1L3 SLC38A1 SOX9 SPON2 SSPN SULF1 TMEM158 TNNT1 TTN VEGFA

Decreased expression (28):
AHCY, APOD, C7, CDH2, CDK4, CPD, CXCL8, CYP1B1, DKK1, GLDC, HOXA5, IKZF1, IMPDH2, KIF5C, LAMP1, MAPKAPK3, MSH6, NFKBIA, NPC2, NR2F2, PTX3, PUF60, SFRP1, STAT1, TCIM,
TCN1, TXNDC9, VCAM1

Set: BRD-K55127335_-666_HA1E_6.0_h_10.0_um
